Gene list: Risperidone-400 uM in DMSO-Rat-Primary rat hepatocytes-0.67d
Species: Rattus norvegicus
Database: Enrichr library DrugMatrix
Set type: genes differentially expressed in rat or human cells and tissues after a compound
Resource: https://ntp.niehs.nih.gov/drugmatrix/

Up-regulated or higher (286):
RGD1563521, Lgals3, Gnpda2, Dot1l, Abcf1, Npm1, HIAT1, Commd8, Arfrp1, Klf6, Commd6, Ccdc47, Zeb1, Sdcbp, Hip1r, Ifrd1, Copa, Rnps1, P4hb, Asns, Map2k1, Pttg1ip, Isg20l1, Ube2f, Pmm2,
Mthfd2, Cd63, Srxn1, Chac1, Ttn, Arl8a, Btg2, Taldo1, Ltv1, Msmo1, Plpp5, Anxa5, Btf3, Armcx3, Smad4, Trim35, Txndc12, Ube2g2, Gc, Sltm, Haus8, Mogs, Slc25a33, Tsc22d2, Atg101,
Atp6v1c1, Atp6v0b, Eif4ebp1, C9h2orf69, Scmh1, Optn, Lsm14a, Tollip, Itih4, Ntmt1, Rab6a, Chchd4, Cnn3, Uso1, Tprg1l, Anapc11, Pitrm1, Arfgap3, Gdf15, Uap1l1, Rab11fip5, Ripk3, Manba, Gpnmb, Cad,
Serp1, Pip4p1, Snx2, Stmn1, Wars1, Gabarap, Rnh1, Stbd1, Fkbp1a, Tmbim6, Eef1b2, Arl8b, Hadhb, Ccdc86, Snx5, Tmem147, Psph, Gadd45a, Grn, Lrrfip2, Pelo, Npc2, Myh9, Cnot10, Rps3a,
Vps36, Vdac2, Sars1, Hif1a, Klf4, Odc1, Cdv3l1, Alb, R3hdm1, B3galnt1, Rpia, Timm10, Slc17a5, Ap1ar, Mrto4, Litaf, Oser1, Tmed9, Dennd5a, Fem1b, Ldha, Spsb1, Fen1, Osbp, C17h6orf62-ps1,
Bzw1, Il6st, Fkbp11, Apoc1, Lamp1, Rpl39, Tln1, Slc3a2, Slc20a1, Psat1, Cmss1, Pdcd6, Herpud1, Fbl, Eif2s1, Rpl12, Tcp11l2, Rps20, Zwint, Sc5d, Tpm4, Ip6k1, Polr3d, Atp6ap2, Dnase2b,
Sec22b, Vps11, Lars1, Lcn2, Gstp1, Gar1, Secisbp2l, LOC100912041, Wdr12, Zfp36l2, Gars1, Dazap1, Gtpbp2, Nupr1, Zfp330, Dnajb9, Emc10, Zfand2b, Srm, Ubqln1, Chtopl1, Hspa8, Fetub, Sptlc1, Stk10,
Glmp, Cdkn1a, Otud4, Rpl10a, Puf60, Lmbrd1, Etf1, Plk2, Dnajc3, Dgat2, Mat2b, Jade1, Crem, C1qbp, Dsp, Hbp1, Yae1, Fmnl3, Btg3, Erlin1, Bri3, Hspb8, Ammecr1l, Rab21, Ube2b,
Lamtor1, Gspt1, Rsad2, Cd44, Tmed10, Ipo7, Ube2j1, Wbp2, Pdrg1, Casp7, Nme6, Tecpr1, Rpl6, Acly, Msl2, Nxt1, Commd9, Ivns1abp, Adh1c, Ppa1, Pum3, Slc38a2, Slc7a5, Cycs, Tmem254,
Ctsl, Btbd10, Gpbp1, Rab5a, Pdia3, Birc2, Nploc4, Eif2s2, Akr1a1, Cisd1, Tceal9, Psmd2, Runx1, Mapk6, Tmed7, Psmd4, Pole4, Rack1, Atp6v1f, Dusp5, Ybx3, Cnppd1, G0s2, Serpina3c, Manf,
Yipf5, Ppp1r15a, Ddi2, Fads3, RGD1565157, Mtor, Eif3g, LOC103690178, Ccng1, Rps6, Acy1, Hspa5, Cebpd, Iars1, Hbs1l, Lamtor3, Golga4, Slc2a1, Anpep, Adprs, Yars1, Casp4, Spcs3, Acsl4, Maml3,
Sec23b, Fbxl5, Tmed2, Zfp142, Nop53, Pitpnb, Fosl1, Atf3, Pacc1, Ssx2ip, Naxd

Down-regulated or lower (314):
Ephx1, Rarres2, Apoe, Mrpl45, Psmb2, Mal2, Cops9, Stmp1, Fth1, Psme1, Apcs, C13h1orf115, Ubl3, Cpne3, Pkp2, Eif4a1, Ldhal1, Ccz1, Pah, Cdc42, Aldh3a2, Creg1, Jagn1, Arhgap8, Lsr,
Smad5, Rab17, Prdx4, Ccl2, Adtrp, Snrpel1, Nedd4, Tmem50a, Cfi, Bcap31, Mrpl16, Tagln2, Alcam, Mrpl18, Nrep, Arl6ip5, Tmem14c, Irf1, Depp1, Cyp2c22, Gnb1, Prdx1, Selenop, Pnrc1, Cxcl11,
Pecr, Mrps12, Mrps35, Nlgn2, Dhrs1, Bola1, Pdlim1, Dynll1, Perp, Copz1, Tsc22d1, Irf7, Tgm2, Itm2c, Atp5mc2, Adi1, Acta1, Nipsnap3a, Galnt2, Popdc2, Mpnd, UGT1A6, Park7, Swi5, Nme3,
Gldc, Churc1, Egln1, Calm3, Agrn, Hmga2, Stradb, Tes, Bnip3l, Havcr1, Rps8, Trap1, Dnpep, Uqcrh, Esd, Asgr1, Vegfa, Selenof, Zfp36l1, Psme2, Ca3, Ugt2b15, Gusb, Dstn, Acta2,
Plin3, Cfl1, Adora3, Slc40a1, Decr1, Lyplal1, Psma4, Sod2, Vps29, Ndufb10, Calm2, Cldn3, Apoa2, Cyp1a2, Atp5mc3, Prdx2, Uqcrc2, Bsg, Urod, Atp5f1c, Acadvl, Rnf5, Akr7a3, Slc25a3, Tm4sf4,
Nipsnap1, Glod5, Selenbp1, Cxcl9, Mrps30, Mrpl43, Rps17, Tceal8, Cidea, F10, Hmox1, Fam162a, Myadm, LOC685548, Pigr, Mrpl28, Slc39a4, Txn1, Orm1, Gda, Yipf1, Hmgn3, Palm2akap2, Rpsa, Serpina10,
Psma6, Osgin1, Lage3, Mif, Hsbp1, Pnp, Slc4a4, Tmem223, Hsd17b6, Rbp1, Sh3bgr, Ppp2cb, Tacr1, Ak3, Lurap1l, Lhpp, Mrpl32, Flna, Hprt1, Cxxc5, Cxcl16, Hadh, Wfdc2, Selenow, Ethe1,
Cnp, Srd5a1, Psma2, Rps11, Pabir1, Tpt1, Nfe2l2, Tuba1b, Slc22a18, Dnaja2, Copb2, Acaa2, Ube2l6, Pkdcc, Stap2, Wsb2, Cstb, Rnf130, Ugp2, Vps9d1, Tmem176a, Shmt2, Pgap6, Pgk1, Rtl8a,
Abcb6, Ola1, Mtarc2, Hmgn1, Tsen34, Cp, Mrfap1, Pdlim5, Mtmr11, Psmb10, Ptgr1, Ndufb5, Hnrnpm, Snw1, LOC100125365, Hp, Sptbn1, Khk, Rpl32, Mpc1, LOC100910973, Cdc50a, Rhoc, Lamp2, Cyb5a,
Rnase4, Vtn, Tsc22d4, Kgd4, Vmp1, Mpp1, Ttc13, HSD3B, Rnls, Dpp4, Tst, Pdk1, Mgat1, Mgst1, Rnf128, Pon1, Tardbp, Rbbp7, Rraga, Ndufa3, Mrps16, Vps25, Cxcl1, Atp5mf, Glul,
Atp5f1a, Cr1l, Anp32a, Mfge8, Lamtor2, Immt, Cyp26b1, Atp5f1d, Atp5pb, Egln3, Tubb4b, Kcna2, Pfdn5, Cyp2c6, Mxd4, Clu, Auh, Rps19, Psmb9, Hspe1, Gstm1, Gsta3, Comt, Map2k5, Urah, Stat3,
Plbd2, F5, S100a16, RGD1564906, Cdh1, Cd1d1, Gclc, Tagln, Pgrmc1, Ebpl, Ilk, Ang, Rras, Ndufb11, Psma1, Rbis, Tbca, Arf4, Msrb1, Gbe1, Bkgd, Tmem205, C2, Psmb4, Akt1,
Sqor, Sert1, Mrps7, Ppfibp1, Rrp7a, Ugdh, Tspan3, Psmb3, Cideb, Slc16a3, Cpb2, Acadl, Wbp1l
